Organism: Homo sapiens
Source: Enrichr library LINCS L1000 Chem Pert
Set type: genes differentially expressed after treatment with a drug or compound
Resource: https://clue.io/

Up-regulated or higher (15):
- ANXA11 (annexin A11)
- BBIP1 (BBSome interacting protein 1)
- BCAR3 (BCAR3 adaptor protein, NSP family member)
- CCDC144A (coiled-coil domain containing 144A)
- DRAM1 (DNA damage regulated autophagy modulator 1)
- GREM2 (gremlin 2, DAN family BMP antagonist)
- HNRNPH2 (heterogeneous nuclear ribonucleoprotein H2)
- ITIH3 (inter-alpha-trypsin inhibitor heavy chain 3)
- MAP2K2 (mitogen-activated protein kinase kinase 2)
- MEIS3P1 (Meis homeobox 3 pseudogene 1)
- MTMR7 (myotubularin related protein 7)
- NCR3 (natural cytotoxicity triggering receptor 3)
- NPHP4 (nephrocystin 4)
- ODR4 (odr-4 GPCR localization factor homolog)
- TBC1D1 (TBC1 domain family member 1)

Down-regulated or lower (9):
- HLA-DRA (major histocompatibility complex, class II, DR alpha)
- CGA (glycoprotein hormones, alpha polypeptide)
- PLXNA1 (plexin A1)
- TMEM230 (transmembrane protein 230)
- DDX17 (DEAD-box helicase 17)
- GJD2 (gap junction protein delta 2)
- OXA1L (OXA1L mitochondrial inner membrane insertase)
- RGS5 (regulator of G protein signaling 5)
- B4GALT7 (beta-1,4-galactosyltransferase 7)

Set: CPC001 VCAP 6H-l-cis-diltiazem-10.0
